Organism: Homo sapiens
Source: Enrichr library LINCS L1000 Chem Pert
Set type: genes differentially expressed after treatment with a drug or compound
Resource: https://clue.io/

Up-regulated or higher (38):
- GNB5 (G protein subunit beta 5)
- BNC2 (basonuclin zinc finger protein 2)
- CA12 (carbonic anhydrase 12)
- HBB (hemoglobin subunit beta)
- ARHGAP28 (Rho GTPase activating protein 28)
- DCAF11 (DDB1 and CUL4 associated factor 11)
- DSG2 (desmoglein 2)
- DLGAP4 (DLG associated protein 4)
- DDX23 (DEAD-box helicase 23)
- APOE (apolipoprotein E)
- CHRDL1 (chordin like 1)
- ADH5 (alcohol dehydrogenase 5 (class III), chi polypeptide)
- NAXD (NAD(P)HX dehydratase)
- ZXDC (ZXD family zinc finger C)
- GNG13 (G protein subunit gamma 13)
- GTF2E2 (general transcription factor IIE subunit 2)
- EDA (ectodysplasin A)
- ZWINT (ZW10 interacting kinetochore protein)
- ZWILCH (zwilch kinetochore protein)
- ADAMTS8 (ADAM metallopeptidase with thrombospondin type 1 motif 8)
- CDKN2D (cyclin dependent kinase inhibitor 2D)
- BATF (basic leucine zipper ATF-like transcription factor)
- FERMT2 (FERM domain containing kindlin 2)
- CEACAM5 (CEA cell adhesion molecule 5)
- EPS8 (EGFR pathway substrate 8, signaling adaptor)
- BEX4 (brain expressed X-linked 4)
- ANKRA2 (ankyrin repeat family A member 2)
- AP1S1 (adaptor related protein complex 1 subunit sigma 1)
- CBFA2T2 (CBFA2/RUNX1 partner transcriptional co-repressor 2)
- SYK (spleen associated tyrosine kinase)
- NOTCH1 (notch receptor 1)
- ACTL7A (actin like 7A)
- ARHGEF7 (Rho guanine nucleotide exchange factor 7)
- ABI2 (abl interactor 2)
- MSX1 (msh homeobox 1)
- CTBP2 (C-terminal binding protein 2)
- PPFIBP1 (PPFIB scaffold protein 1)
- ZXDB (zinc finger X-linked duplicated B)

Down-regulated or lower (22):
- ABCC6 (ATP binding cassette subfamily C member 6)
- ABCC8 (ATP binding cassette subfamily C member 8)
- ASB1 (ankyrin repeat and SOCS box containing 1)
- BAD (BCL2 associated agonist of cell death)
- C2CD2 (C2 calcium dependent domain containing 2)
- CBLB (Cbl proto-oncogene B)
- DAXX (death domain associated protein)
- DKC1 (dyskerin pseudouridine synthase 1)
- ECD (ecdysoneless cell cycle regulator)
- FOXF1 (forkhead box F1)
- HTR3A (5-hydroxytryptamine receptor 3A)
- IL16 (interleukin 16)
- ITGB5 (integrin subunit beta 5)
- NPC1 (NPC intracellular cholesterol transporter 1)
- NPR2 (natriuretic peptide receptor 2)
- NR4A2 (nuclear receptor subfamily 4 group A member 2)
- OXCT1 (3-oxoacid CoA-transferase 1)
- TFDP1 (transcription factor Dp-1)
- URI1 (URI1 prefoldin like chaperone)
- ZNF10 (zinc finger protein 10)
- ZSCAN12 (zinc finger and SCAN domain containing 12)
- ZYX (zyxin)

Set: CPC006 VCAP 24H-BRD-K60219430-10.0
